# CRCGN016_MCF10A.TP53.M_24H:E05

Organism: Homo sapiens
Source: Harmonizome dataset Carcinogenome Chemical Perturbation Carcinogenicity Signatures
Set type: small molecule perturbation
Association: gene-small molecule perturbation associations by differential expression of gene following small molecule perturbation
Measurement: gene expression by L1000 assay

diphenyl-p-phenylenediamine 33.49 um perturbation at 24 h in MCF10A.TP53.M (Carcinogenome)

Increased expression (9):
- HBA1 (hemoglobin subunit alpha 1)
- HBB (hemoglobin subunit beta)
- IGHMBP2 (immunoglobulin mu DNA binding protein 2)
- KDM5D (lysine demethylase 5D)
- FAT1 (FAT atypical cadherin 1)
- CEP57 (centrosomal protein 57)
- AGR2 (anterior gradient 2, protein disulphide isomerase family member)
- CLNS1A (chloride nucleotide-sensitive channel 1A)
- THAP12 (THAP domain containing 12)

Decreased expression (14):
DYNLT3, CCDC86, YME1L1, SMC1A, PSMB8, RPIA, CDC20, RBM34, XPO7, PPP2R5E, RALGDS, FABP5, PUDP, SLC27A3
